Organism: Homo sapiens
Source: Harmonizome dataset LINCS L1000 CMAP Signatures of Differentially Expressed Genes for Small Molecules
Set type: small molecule perturbation
Association: gene-small molecule associations by differential expression of gene following small molecule perturbation
Measurement: gene expression by L1000 assay

Increased expression (21):
PLAT, 1060P11.3, SDC4, GAGE3, MAGEA6, MT1G, MT1X, SESN1, CD9, PDGFC, TMT1A, POSTN, KRT18, MT1F, C14orf132, MT2A, CITED2, MT1HL1, TMEM176B, MAGEA3, LAPTM4B

Decreased expression (14):
- ARPC1B (actin related protein 2/3 complex subunit 1B)
- C1orf116 (chromosome 1 open reading frame 116)
- CLGN (calmegin)
- CXCL8 (C-X-C motif chemokine ligand 8)
- HOXA10 (homeobox A10)
- IL32 (interleukin 32)
- KIF5C (kinesin family member 5C)
- LGALS1 (galectin 1)
- NCK1 (NCK adaptor protein 1)
- NRCAM (neuronal cell adhesion molecule)
- PLXNC1 (plexin C1)
- SLPI (secretory leukocyte peptidase inhibitor)
- SNAP25 (synaptosome associated protein 25)
- SUPV3L1 (Suv3 like RNA helicase)

Set: BRD-U22633929_XMD11-85H_BT20_3_h_3.33_um
